Organism: Homo sapiens
Source: Enrichr library LINCS L1000 Chem Pert
Set type: genes differentially expressed after treatment with a drug or compound
Resource: https://clue.io/

Up-regulated or higher (60):
- AAGAB (alpha and gamma adaptin binding protein)
- ADH5 (alcohol dehydrogenase 5 (class III), chi polypeptide)
- ANP32A (acidic nuclear phosphoprotein 32 family member A)
- ASB4 (ankyrin repeat and SOCS box containing 4)
- ASRGL1 (asparaginase and isoaspartyl peptidase 1)
- ATP5PF (ATP synthase peripheral stalk subunit F6)
- BBIP1 (BBSome interacting protein 1)
- BTF3P11 (basic transcription factor 3 pseudogene 11)
- BZW1 (basic leucine zipper and W2 domains 1)
- CAPG (capping actin protein, gelsolin like)
- CCND3 (cyclin D3)
- CD40 (CD40 molecule)
- CDHR1 (cadherin related family member 1)
- CHIC2 (cysteine rich hydrophobic domain 2)
- CHRNA9 (cholinergic receptor nicotinic alpha 9 subunit)
- CLCNKB (chloride voltage-gated channel Kb)
- CPOX (coproporphyrinogen oxidase)
- CTF1 (cardiotrophin 1)
- CTRB2 (chymotrypsinogen B2)
- CYP2W1 (cytochrome P450 family 2 subfamily W member 1)
- CYP51A1 (cytochrome P450 family 51 subfamily A member 1)
- DNPH1 (2'-deoxynucleoside 5'-phosphate N-hydrolase 1)
- DPF2 (double PHD fingers 2)
- DPY19L2P2 (DPY19L2 pseudogene 2)
- ECD (ecdysoneless cell cycle regulator)
- ENDOU (endonuclease, poly(U) specific)
- ERLIN1 (ER lipid raft associated 1)
- FTSJ1 (FtsJ RNA 2'-O-methyltransferase 1)
- GNAT1 (G protein subunit alpha transducin 1)
- GRID2 (glutamate ionotropic receptor delta type subunit 2)
- GUF1 (GTP binding elongation factor GUF1)
- HSPA1L (heat shock protein family A (Hsp70) member 1 like)
- IDUA (alpha-L-iduronidase)
- IFNGR1 (interferon gamma receptor 1)
- IL16 (interleukin 16)
- ITGA2B (integrin subunit alpha 2b)
- ITGBL1 (integrin subunit beta like 1)
- ITPR1 (inositol 1,4,5-trisphosphate receptor type 1)
- KNOP1 (lysine rich nucleolar protein 1)
- LMX1B (LIM homeobox transcription factor 1 beta)
- MVB12B (multivesicular body subunit 12B)
- OCEL1 (occludin/ELL domain containing 1)
- OXA1L (OXA1L mitochondrial inner membrane insertase)
- PIP4K2A (phosphatidylinositol-5-phosphate 4-kinase type 2 alpha)
- PLCE1 (phospholipase C epsilon 1)
- PPARG (peroxisome proliferator activated receptor gamma)
- PRLH (prolactin releasing hormone)
- RALGDS (ral guanine nucleotide dissociation stimulator)
- RBM15B (RNA binding motif protein 15B)
- RRP8 (ribosomal RNA processing 8)
- SLC27A3 (solute carrier family 27 member 3)
- TARBP1 (tRNA guanosine 2 -O-methyltransferase TARBP1)
- TBC1D1 (TBC1 domain family member 1)
- TCF21 (transcription factor 21)
- TDRD3 (tudor domain containing 3)
- TFAP2A (transcription factor AP-2 alpha)
- TIMELESS (timeless circadian regulator)
- TRIM13 (tripartite motif containing 13)
- ZNF329 (zinc finger protein 329)
- ZNF821 (zinc finger protein 821)

Down-regulated or lower (47):
MTCL1, CEBPD, DHRS9, DLGAP1, CALU, PRDX3, ADCK2, PLA2G4A, FDFT1, TGFBR2, PIN1, BBLN, NEUROG3, COL10A1, PPIL2, GOLGB1, ZNF395, CDC45, GNAI3, BCL7A, ELK4, ACSBG1, ARHGEF17, AP2S1, FAS,
MRM1, COMT, FAM162A, ARHGEF6, DYNC2LI1, ACTN2, CAMSAP2, TJP1, CSGALNACT2, NR4A3, KEAP1, COPZ2, HOXB8, LINC00574, RARB, CCL19, CA9, ARHGAP19, CASP2, AGRN, CTNNA1, DSP

Gene set: CPC018 NPC 24H-estradiol-10.0
